CPC006 A375 6H-BRD-K56343971-10.0
Homo sapiens, Enrichr library LINCS L1000 Chem Pert

Set type: genes differentially expressed after treatment with a drug or compound
Resource: https://clue.io/

Up-regulated or higher (29):
CCDC25, THAP11, NRP1, ATXN10, AFP, ATP6V0E1, C2CD5, JUN, IGF1R, CYP2W1, CNOT8, DNAH9, IL22RA1, PKP3, CROCC, ARHGAP12, CUL5, SLC27A3, COL8A2, SHB, TRAPPC3, CDHR1, CPA4, GREM2, CCDC86,
GABBR2, SNCA, DYNC2LI1, SKP1

Down-regulated or lower (53):
- PHGDH (phosphoglycerate dehydrogenase)
- AQP1 (aquaporin 1 (Colton blood group))
- HLA-DMA (major histocompatibility complex, class II, DM alpha)
- BSPRY (B-box and SPRY domain containing)
- PTPN1 (protein tyrosine phosphatase non-receptor type 1)
- EED (embryonic ectoderm development)
- CEP131 (centrosomal protein 131)
- CALU (calumenin)
- BBIP1 (BBSome interacting protein 1)
- RAB11FIP2 (RAB11 family interacting protein 2)
- ADAM23 (ADAM metallopeptidase domain 23)
- ALDOA (aldolase, fructose-bisphosphate A)
- FAM149B1 (family with sequence similarity 149 member B1)
- KLHL21 (kelch like family member 21)
- EHMT1 (euchromatic histone lysine methyltransferase 1)
- ATP2C1 (ATPase secretory pathway Ca2+ transporting 1)
- CCL5 (C-C motif chemokine ligand 5)
- FAM153A (family with sequence similarity 153 member A)
- ARHGAP19 (Rho GTPase activating protein 19)
- ASMTL (acetylserotonin O-methyltransferase like)
- LAMP5 (lysosome associated membrane protein 5)
- ARL4D (ARF like GTPase 4D)
- BHLHE40 (basic helix-loop-helix family member e40)
- CA4 (carbonic anhydrase 4)
- HCN2 (hyperpolarization activated cyclic nucleotide gated potassium and sodium channel 2)
- ADAMTS7 (ADAM metallopeptidase with thrombospondin type 1 motif 7)
- GAPDH (glyceraldehyde-3-phosphate dehydrogenase)
- ABCA6 (ATP binding cassette subfamily A member 6)
- GTF3C2 (general transcription factor IIIC subunit 2)
- AMACR (alpha-methylacyl-CoA racemase)
- ARRB2 (arrestin beta 2)
- CLEC1B (C-type lectin domain family 1 member B)
- IGHM (immunoglobulin heavy constant mu)
- DOCK5 (dedicator of cytokinesis 5)
- RUVBL1 (RuvB like AAA ATPase 1)
- CHN2 (chimerin 2)
- C2 (complement C2)
- LINC01565 (long independently transcribed non-coding RNA 1565)
- ABHD6 (abhydrolase domain containing 6, acylglycerol lipase)
- HSPH1 (heat shock protein family H (Hsp110) member 1)
- NREP (neuronal regeneration related protein)
- EML3 (EMAP like 3)
- CYLD (CYLD lysine 63 deubiquitinase)
- FAM149A (family with sequence similarity 149 member A)
- DICER1 (dicer 1, ribonuclease III)
- IL4R (interleukin 4 receptor)
- APPBP2 (amyloid beta precursor protein binding protein 2)
- COL18A1 (collagen type XVIII alpha 1 chain)
- CARMIL1 (capping protein regulator and myosin 1 linker 1)
- SH3BP5 (SH3 domain binding protein 5)
- CTNNAL1 (catenin alpha like 1)
- CHMP6 (charged multivesicular body protein 6)
- NPRL2 (NPR2 like, GATOR1 complex subunit)
